HEY2 KO MOUSE GSE6526 CREEDSID GENE 1508
Mus musculus, Enrichr library TF Perturbations Followed by Expression

Study: GSE6526
Set type: genes differentially expressed after knockdown, knockout, mutation or overexpression of the named gene
Resource: http://www.ncbi.nlm.nih.gov/geo/

Up-regulated or higher (303):
Psmd14, P3h4, Ifrd1, Zmat3, Pacsin2, Aldh2, Pgam1, Anxa5, Msln, Fbln2, Lox, Pcolce, Me1, MT2A, Timp3, Vti1b, Col3a1, Atp6ap2, Gng10, Ndufb7, Dbi, Col6a1, Fis1, Akr1a1, Glrx5,
Esyt2, Slc66a3, Micos10, Lamp2, Vcp, F11r, Saraf, Rspo1, Ctsz, Samsn1, C3, Lgals3, H2ac25, Lratd2, Gpm6a, Ppl, Mknk2, Gas5, Adh5, Rdh10, Cyba, Inf2, Tmem160, Snhg8, Arhgef5,
Slc39a8, Piezo1, Aplp1, Mmp3, Kank1, Slc16a1, Zc2hc1a, Gpx4, Sdc4, Stx7, Gstm5, Gtf2b, Tma7, Bscl2, Col4a5, Dynlt3, Atp5f1e, Fgf18, Tspan8, Esd, H2az1, Bcap31, Col5a2, Ccng1, Psma4,
Aldh3a1, Ndufa2, Rps7, Ndufa1, Pgk1, Laptm4b, Vbp1, Hprt1, Sparc, Tmem98, Rars1, Polr2k, Atp5mk, Psmb4, Lrrn4, Rpl11, Rps27l, Anxa8, Tmem176b, Ypel2, Ndufc1, Plin2, Gja1, Rpl14, Anp32b,
Crip2, Ccdc80, Tinagl1, Serpine1, Pdha1, Upk3b, Atp6ap1, Qdpr, Gstp1, Spp1, Vgll3, Atp6v1a, Spns2, Tuft1, Hacd4, Ugt1a10, Slc25a5, Ndufb11, Ctsd, Dcbld2, Gsn, Phf10, Muc16, Psma5, Cox6b1,
Col4a2, Rbp1, Ccnd1, Upk1b, Romo1, Acaa2, Fads1, Moxd1, Bace2, Brd2, Tmem45a, Selenom, Cox19, Ndufs5, Rbms1, Anapc13, Pnp, Mdh2, Omd, Il5, Olr1, Uqcrh, Cdon, Atp5pf, Xpnpep1,
Gas6, Pir, Rps8, Nupr1, Mettl9, Htra1, Psma7, Crtap, Cisd1, Cd200, Rnh1, Mcts1, S100a6, Smdt1, Atp1b1, Ldha, S100a10, Cfh, Clic4, Polr2l, Npc2, Mrfap1, Krt19, Gpc4, Cpt1a,
Ostm1, Crip1, Tm4sf1, Rpl36al, Rpl36a, Cobll1, Fos, Nfe2l2, Gabarapl1, Cox7a2, Ndufa13, Afap1l2, Rab9, Smpd3, S100a4, Pigq, Ssr3, Cebpb, Rnf128, Tmem176a, Lpl, Pgd, Thbd, Ezr, Sat1, S100a16,
Pttg1, Slc44a2, Prg4, Odc1, Col6a2, Rbm20, Ahr, Znhit6, Tdrp, Cox5a, Atp5pb, Prdx1, Mgst1, Rbm3, Slc48a1, Gng12, Plod2, Dnajb9, Myrf, Hspa1a, Rhpn2, Tceal9, Hacl2, Pkm, Reep5,
Cystm1, Anxa3, Mid1ip1, Aldoa, Ptgs1, Pdpn, Itpripl2, Ctsh, Serpinb2, Tfcp2l1, Aqp1, Hspa1b, Gclc, Rbbp7, Dap, Bex3, Prdx5, Exosc9, Rplp0, Igfbp7, Endod1, Adam9, Slirp, Bgn, Pmepa1,
Gsta3, Morf4l2, Prss12, Pgrmc1, Dstn, Gadd45a, Uqcr11, Ppib, Gstm2, Gspt1, Lsm4, Bicc1, Rpl34, Igf1, Map2k1, Lamtor3, Tec, Klf4, Cyb5a, Timp1, Mapk13, Cox6a1, Ptgis, Scap, Fam234a,
Akirin1, Bsg, Aldh1a1, Gsta4, Cstb, Rnf187, Ndufs8, Polr2g, Klf9, B4galt1, Ifi27, Pmaip1, Bnc1, Mat2b, Ndufa8, Mcl1, Mmadhc, Stk10, Nop10, Gm2a, Malat1, Dcn, Chchd2, Nherf1, Fxyd3,
Tmem147, H2bc4

Down-regulated or lower (235):
Ackr3 Acta2 Actr3 Adamts1 Adamts9 Adamtsl3 Adgrg6 Akap12 Anapc5 Angpt2 Ank1 Ankrd50 Antxr1 Arl4c Arl5a Asah1 Asns B2m Bmp4 Bms1 Btf3 Calm2 Capn2 Capza2 Cav2
Cavin1 Cbx3 Ccdc68 Ccn2 Ccnyl1 Cct5 Cd24a Cd9 Cdc42ep3 Cdh11 Cdh2 Cfl1 Chsy1 Clk1 Clptm1l Clu Cnbp Cnksr3 Cnn2 Col14a1 Col1a2 Col2a1 Col6a3 Csrp1 Csrp2
Ctnna1 Cxcl12 Dcaf13 Ddr2 Ddx39b Dek Dkk3 Dpysl2 Dusp4 Eef1e1 Efhd2 Egr1 Ehbp1 Eif3e Ell2 Emb Emc2 Emg1 Enah Enc1 Ep300 Ero1a F2r Fabp5 Fat1
Fmnl2 Fn1 Foxa2 Foxg1 Fzd5 Gabarap Gadd45g Glipr1 Glrx Glud1 Gpc6 Grb10 Grn Gsto1 Hacd1 Hipk2 Hk2 Hmga2 Hnrnpa0 Hnrnpf Hnrnpu Hspd1 Igfbp2 Igfbp3 Il33
Inppl1 Itm2b Itm2c Kbtbd2 Kdm3a Kpna2 Lgals1 Lum Lxn MARC2 Marchf8 Mical1 Mmp2 Mob4 Mrpl13 Mrps6 Mxra8 Myh10 Myl9 Myo10 Nab2 Nae1 Ndnf Neat1 Nedd9
Nexn Nfil3 Nfkbia Nme1 Myc Npm1 Nrn1 Oaf Olfml2b Id3 Pam Pamr1 Pawr Pcbp1 Pcbp2 Pdcd6 Pdcl3 Pdgfrb Pfn1 Phb2 Pitrm1 Pla2g4a Plac8 Plec Plpp3
Pltp Ppa1 Ppia Ppp1r12a Ppp4r2 Prelp Prrx1 Prss23 Psmd6 Ptma Ptms Rab38 Rap1b Rbm45 Rbpj Rcn3 Rhob Rnf44 Rpl10a Rpl19 Rpl23a Rpl26 Rpl32 Rpl37a Rpl7
Rpl8 Rps2 Rps23 Rps24 Rps5 Selenok Selenop Sema3c Serpinb9 Sfrp2 Sgce Sgk1 Shisa4 Skap2 Slc12a2 Slc12a7 Slc24a3 Slc38a1 Slc7a2 Smyd2 Snai2 Snrnp27 Snrpe Snrpg Spcs3
Sptan1 Sqle Srsf5 Stmn1 Sumo2 Svil Tacc2 Tagln Tcp1 Tgfb1i1 Tgif1 Thbs1 Thsd7a Timm17a Tjp1 Tmbim1 Tmem87a Tmsb10 Tpm2 Tpm4 Tpp1 Tsc22d1 Tubb2b Txndc5 Uba3
Ube2e3 Vcl Vdac2 Vegfd Vim Wdr82 Ywhah Ywhaz Zfp36l2 Zyx
